Gene list: CRCGN016_MCF10A.WT.HP_24H:P23
Species: Homo sapiens
Database: Harmonizome dataset Carcinogenome Chemical Perturbation Carcinogenicity Signatures
Description: ethyl 2-{(3z)-6-(ethylamino)-3-[(z)-ethylimino]-2,7-dimethyl-3h-xanthen-9-yl}benzoate hydrochloride 33.42 um perturbation at 24 h in MCF10A.WT.HP (Carcinogenome)
Set type: small molecule perturbation
Association: gene-small molecule perturbation associations by differential expression of gene following small molecule perturbation
Measurement: gene expression by L1000 assay

Increased expression (1000):
POLD4, RAP1GAP, HMOX1, GFPT1, P4HA2, TXNRD1, DDX10, GLRX, AGR2, MTHFD2, WIF1, CTSL, AARS1, CHAC1, SQSTM1, SLC7A11, LRP10, PTGS2, CCDC92, ABHD4, NCK2, LOC128125814, SLC1A4, ARHGEF2, CXCL2,
GRB10, CEMIP2, FYN, FOXO4, CDPF1, NUCB2, CARS1, CHIC2, VSIG2, PCK2, MAP1LC3B, UBQLN2, DYRK3, TERF2IP, LARP6, DYNLT3, HERPUD1, DNAJB9, WIPI1, TES, FAM114A1, ST6GALNAC2, HYOU1, IL1B, HBA1,
ARMCX3, MMP1, DNAJB2, WFS1, CASK, XPOT, IGF2BP2, STXBP1, PHGDH, GARS1, SLC2A10, CCNA1, UFM1, CANT1, TRIB3, IFRD1, GTPBP2, INHBE, NDEL1, ALAS1, CSRNP2, ATF6, FHL2, NMRK1, HMGCL,
VAT1, PRSS23, FICD, CALCOCO1, PPARG, CYB5R2, CCPG1, TRIB1, TMEM39A, NIT1, HBEGF, IST1, EDEM1, CALU, MAP4K4, PRAF2, CEBPG, KLHL21, GID4, OXSR1, LOXL1, HSPA13, FUT1, NFE2L1, TMEM59,
LYRM1, PMAIP1, AP1G1, SYNGAP1, G0S2, ATF4, SLC3A2, RPN1, MAP1B, NUPR1, DYNC1LI2, IGF2R, TM9SF3, BSDC1, CADM1, CXCL3, DNAJC3, SARS1, RAB8B, LMTK1, RNF103, USO1, PYCR1, PGM3, TSC1,
GAA, STX5, STXBP2, EIF2AK3, RABAC1, CD55, NRBF2, UPP1, DNAJC1, TRAK2, GABARAPL1, PTPN1, KCTD5, CSGALNACT2, MMAB, MSX2, SLC33A1, GOLGB1, SUCO, SLC1A5, BRAF, ULBP2, C2CD2, CYP4F11, TGIF1,
IGFBP3, AVPI1, KIF3B, HDLBP, TWF2, STC2, CST1, SHMT2, USP6NL, MLLT11, OS9, NUP58, VPS11, VGLL4, TRIM16, ASNS, WBP1L, OSGIN1, CST4, NMNAT2, ST3GAL1, TTC17, SEL1L, CXCL5, GPX2,
CHMP4B, YARS1, GNAI2, IRS1, P3H1, MANF, GDI1, HSPA5, ANXA10, PDGFA, TXNDC15, IFT20, TXLNA, COPB1, DLGAP4, TALDO1, IFT88, CALCOCO2, TRIM8, WARS1, IER3, TUFT1, SLC35A1, MACO1, SLC67A1,
LYPLA1-TCEA1, BLVRB, NIBAN1, CLDND1, FBN2, MUC13, ADGRG1, MAFG, ARMCX6, LIN7A, EIF4EBP1, P4HB, MED13, GOLT1B, APPBP2, FNDC4, RRAGC, GCC1, PLAUR, RAB3GAP1, YPEL5, TPBG, RPS6KA2, CREB3L2, ACAA1,
GMPPA, ZBTB22, STC1, HGSNAT, RALA, BDNF, ULBP1, AKTIP, MAN2A1, GSAP, SUPT3H, OLAH, SPANXB1, CDKN1B, UNC5B, COPG1, ADAP1, PPP2R5A, AVEN, TFE3, ARCN1, PIGV, WBP2, RNF39, PINK1,
SIK2, WDTC1, MID1IP1, PDXDC1, NPDC1, BTG1, TNN, OLFML2B, SYNE3, TFF2, CNMD, CST2, DRAP1, CRAT, ARFGAP3, H1-0, ARID3A, RB1CC1, BAMBI, PSAT1, ITGA2, LPGAT1, YIPF3, SLC39A14, ZFAND3,
NPC1, IL1RAPL1, VPS9D1, MAGED2, TIPARP, RNF24, CCSER2, EEIG1, TAX1BP1, FOS, KDM6B, ATP2B1, MSRA, SEMA3B, ECM1, KCNK1, H2BC21, ANO1, GCC2, SERINC3, PYGB, SLC35B1, PPP1R15A, SLC6A9, TICAM1,
SARAF, VPS8, SIRT1, GSTZ1, EPHX1, SEC24C, CAMTA2, SEC61A1, ATF3, MARS1, IL11, ACVR1, PLAAT3, RBP4, ATOSB, ATXN1, ISG20, CDK19, MLPH, SPTAN1, KCMF1, PPP2R5E, ATMIN, KIF13B, PLEKHO2,
SH3GLB1, APH1B, CDK5RAP3, PAPPA, ELMO2, OCLN, UBXN7, DAZ2, MYO5A, ABCG1, SLC6A14, CREB5, TM4SF20, CDC34, SOX9, MKNK1, PRSS3, PRX, SLC30A1, HS1BP3, FAM50A, YIPF1, RAP2A, SERPINB8, MAFF,
ALOXE3, MED8, NPY5R, IL6, PRND, PRRG1, GNLY, STBD1, SEC24A, MFGE8, CLTC, PLCB1, IL36RN, ELL2, SLC38A2, N4BP3, TIMP2, GDF5, GREM1, ELAVL3, KMT5B, RUSC2, ITCH, TMEM40, RABGEF1,
ADAM2, EPHA2, PLPP2, PHYH, SPATA2L, SDC4, PJA1, IBTK, HSP90B1, PAPPA2, TARS1, LGALS8, DDIT4, RASAL2, ITGB5, TRIOBP, ITGA5, MAP4, OPTN, MMP24-AS1-EDEM2, HEXB, CCS, NECTIN2, AMPH, NT5E,
GORASP2, RHOF, WWC3, NEBL, GOLGA3, PPP2R5B, ABLIM3, CRELD1, STX4, NRCAM, CA6, SEPHS2, COPZ2, SYNGR3, ETS1, SULF1, PJA2, TMPRSS3, LOC114841035, ZC3H12A, TPD52L2, TMEM127, SLC50A1, KDM5A, TMEM47,
RAB11FIP5, SDK2, ZMYM2, FBLN2, EIF1, CAPN6, SGPP2, LMO4, IQSEC2, SIL1, GPC1, NCF2, SNX6, R3HDM4, PSD3, TTC9, RMC1, KIAA0319, ANG, SPSB3, B4GALT4, INSR, ARL4D, TFF1, ABTB2,
TAC3, BCL2L2, RAB13, AGPAT4, HAGH, NQO1, CETN1, NGF, ATG2B, MKRN1, CRELD2, OPRK1, ZC2HC1C, AKAP17A, FUT8, IL3RA, PHF20L1, PTPRE, TJP1, CDCP1, TMEM50A, SHISAL1, SERTAD3, RAPGEF6, FSTL1,
WASHC5, NSF, CLIC4, DUSP4, BCAS4, NKX3-2, TNFAIP6, FNDC3B, STRN, CTIF, EVA1B, RIOK3, GPC4, SEC24D, FOXG1, ST6GALNAC5, FGF13, ARMCX2, GLG1, PSEN1, TEX14, PCM1, FGF20, IL33R, TENM3,
MYDGF, AFF4, TMUB2, CEMIP, RAB5B, ATP9A, LPAR1, USP11, PRPSAP1, RWDD2A, LRRC36, CACFD1, SH3BGRL3, DAD1, CHPF, BPGM, INPP5K, SECISBP2, NRDC, AGER, TAC1, IDUA, TOX3, PIEZO2, SEC22B,
SLC12A2, TMEM214, ADAMTS8, LPIN2, STK38, PIPOX, PSPC1, CYP2C8, VAMP4, MARCHF3, LIN37, ESYT1, CRK, HGD, PGPEP1, AMIGO2, UBE2L6, PTPN12, DDX43, TNFRSF10D, TGM3, PHF7, ZFYVE16, TSTD1, GPR137B,
KIFC3, WBP4, AMN, DDAH2, MANBA, BNIP3L, SLC47A1, RNF10, PDE1C, XYLT1, HMBOX1, RYBP, TSG101, RUNX1, INHBA, STX8, ETFDH, MTCH1, ADAMTS1, CSF3R, PLPP3, WDR19, ACTC1, INTS6, GOLT1A,
NCOA3, USP47, GK, SLC9D1, PAPSS1, RND1, TMEM184B, KIAA1614, EIF4G3, LMX1B, RRAS, CTF1, TNFRSF12A, TNKS, RAB32, UBR4, S100P, MBD5, LHFPL2, ZMIZ1, CBX4, COLGALT2, TFG, PWWP3A, NPAS2,
USP9X, BHMT2, TRPA1, CUL7, MYO6, LIF, SPSB1, AKR1C1, GSK3B, AICDA, SHC2, TNPO1, SNAI1, HAO2, H2AC6, BCORL1, SLC17A5, ZFY, EFEMP2, C6orf89, SEC16A, DLX5, NCOR1, FZD1, PSMD4,
MEF2A, C8B, TRADD, TBX21, RHOQ, MYH9, NARS1, ADAM9, SDC2, ACAP2, TUBB2B, RTCA, GABPB1, RNF19B, PPM1A, MAT1A, NGFR, SPRING1, PRSS22, GABARAPL2, ZNF222, LMBR1L, HAX1, ENTPD4, ZNF385D,
PLEKHA5, CHRNA2, POPDC3, SHCBP1L, BBC3, ANKRA2, BCAS1, MORN1, CAMLG, CDK2AP2, CAB39L, CNTN2, JHY, TBX4, CRCT1, FXYD7, FBXO2, SGPL1, ITGAV, GRN, PLD2, LAPTM4A, SHC1, FOSL1, AKR1C4,
ITSN2, SOX3, PTPRD, DNASE2, RBKS, FEM1C, UBTD1, LRRFIP1, SYNRG, STAG3, PTX3, B3GNT3, CLIP1, SYNM, PIK3C2B, EIF2B4, EFNB2, DKK1, HIVEP1, EPRS1, PHF21A, EP300, CSF2, GABARAP, PROZ,
USP48, LAMB3, IGFBP1, ADAMTS2, SLC38A1, COG4, SLC35D2, IL1A, C4BPB, ADGRG6, ADAM17, DKKL1, COL1A1, ANKRD11, INPP1, CDKL3, SLC9A5, PCDH8, TCP11, KIAA0513, RING1, SRP14, ATP2A2, EMC3, KEAP1,
RASL11B, GPATCH2L, TRIM2, AKR1B10, STON1-GTF2A1L, IDS, SSH3, SEC63, VSIG10, SLCO1B3, ACADVL, IP6K1, KCNK10, SEPTIN5, COL5A2, TOM1, GCNT3, ADIPOR1, RELB, INPP4B, S100A12, IL23A, VCY1B, MEX3C, HAMP,
ANXA5, CYP39A1, MAPKAPK2, LOC122539214, EIF4A2, LSR, FKBP11, HDAC5, PRDM14, TIMM17B, WIPI2, ELOVL4, BEST1, CYP24A1, UBE2H, TNFRSF11B, UAP1, SEL1L3, VEGFA, SLC2A2, MUC6, USP9Y, DENND3, CCDC87, PNPLA2,
FAM193A, UNC13A, CYTH2, GRIN2C, BATF, P2RX3, SLC35A3, SHC3, TOP6BL, SLC1A2, NOL3, EIF1AY, ADH7, TFF3, EPS8, SPAG9, SEMA3E, JMJD1C, WHRN, SOS1, F9, PHLDA3, CLIP4, STX1A, CLTCL1,
CSF3, FOXF1, KLC1, EFCAB6, DMPK, CNPY4, MYLK, CLDN5, NAB2, SNX24, WHR1, CYP19A1, JCAD, UTY, ABCA5, TRIM31, MYO9A, KRT8, PXDC1, EPHB3, KDELR3, HAO1, IRF7, NCOA6, TRPS1,
CYRIA, CRLF2, AGO4, CXCL6, TECPR2, PTGFR, ACAD10, CEP112, ZNF354A, OSTF1, ABCC3, HBB, P4HA1, SPINK4, SRP19, COL5A1, CLDN14, DUSP14, LMNA, TRIM15, ERBB3, STT3A, MORC4, JOSD1, HECTD4,
SOX10, CLCF1, MYL6, PPARD, SEC62, RAG1, ZCCHC24, PGK2, ADGRF1, SPG11, CYP27A1, GPR153, SV2B, PTK6, TMEM156, MEF2D, TINF2, COPA, ENOX1, ITFG1, PCDH17, CLCN4, STK10, GBA1, POLI,
GSDMB, RAD17, COL11A2, WDFY3, APLNR, YIPF2, MAPK6, GNE, MKNK2, AVL9, TMBIM6, ADGRG2, MXD1, TRIP12, GALE, EDIL3, NT5C2, ACRV1, NPY1R, UGGT2, POC1B-GALNT4, GNL1, UNC50, SMG5, KRCC1,
ADGRD2, IFI6, CD63, TLE3, P2RX4, PLAU, RTN3, PAMR1, EPHA4, ALDH6A1, ARL14, STX12, ADAMTS9, ZNF768, LRRC32, ADH1A, MID2, CABYR, ITPR2, ABCA1, CDH9, SSTR3, APBB2, ZNF419, RRBP1,
LUZP1, TBC1D19, SLC39A7, METTL25B, LAMP2, PCYT1B, FUT6, CAPRIN2, GALK2, MYF5, POMT2, COL5A3, GALNS, GALC, RAB4B, SEMA5A, GDPD3, RIPPLY3, ATP6V1B2, CFP, INKA2, TUT7, BRINP1, TTC3, SPATA7,
TM4SF4, CERK, ASCC1, DYNC1H1, CALB1, PTPRG, PARVA, ABCB9, KCTD14, NR4A2, ULK2, WWC2, CAVIN3, DECR1, ARHGEF18, PRDM1, CDIPT, LOC124905743, CELF3, F2RL2, RAB1A, GOLGA4, DNAJB14, SLC22A6, CEP104,
YPEL1, BMP6, GYS2, PLIN2, FCN3, SEMA4A, RNF122, TMEM94, MINAR1, CYP4F3, DUSP8, ATP1B1, UBA6, LRRN2, LPAR2, KPNA4, MAGT1, KCNK12, CCDC90B, THY1, PLGLB2, NLRP4, GMEB2, PRSS2, SETD3

Decreased expression (1000):
PCNA, DCK, CDC20, POLE2, CD320, STMN1, BZW2, UBE2C, PSRC1, C1QBP, KIF14, CCNB2, CCNA2, CDK4, MYC, TSEN2, PLK1, KIF20A, CDK1, MRPL12, TRAP1, MCM3, S100A4, NUP85, MYBL2,
PCCB, FEN1, SUV39H1, RFC2, TIMM9, NCAPD2, TRIP13, NUP93, TMEM109, ALDOC, MAD2L1, PSMG1, CYCS, BIRC5, ASPM, PAFAH1B3, RPA3, TOP2A, UQCR10, RUVBL1, LDHD, UBR7, MRPS2, DLGAP5, RFC3,
MCM10, GINS2, MCM7, HDAC2, DNMT1, ASF1B, AURKA, SLC25A10, POLA2, VRK1, NT5DC2, KIF18B, FABP5, MCM5, NUSAP1, DTL, MRPL16, CDC45, NCAPH, YKT6, MCM6, PARP1, HADH, CCNF, CCDC86,
KIF11, SDHB, IARS2, OIP5, MIS18A, NAT10, NDUFS3, KIF4A, HJURP, TARBP1, NUP133, AURKB, SNRPA, FOXM1, NOP16, CENPA, PDSS1, SLC25A46, WDR77, BID, CDCA3, PBK, SPDL1, POLR3K, TPX2,
ERCC6L, PRPF4, BCS1L, TTK, MCM4, LMNB1, GTF2A2, LAPTM4B, FXN, TSPAN4, SNRPE, SH3D19, ZWINT, SRSF2, NCAPG2, MSMO1, MRTO4, DPH2, CDCA8, PFAS, HMGB2, HOXA5, DNTTIP2, TROAP, RRM1,
UCHL5, CISD1, GINS1, POLD1, RAD51AP1, MSH2, G3BP1, COG7, NUP155, TACC3, ACOD1, EXO1, CCNB1, NIPSNAP1, NOLC1, HMGCS1, IPO4, SLC37A4, GYS1, SLIRP, FASTKD3, GTPBP8, WDR3, SPC25, RUVBL2,
POLR2K, POLR2H, CENPM, RALGDS, CDC6, TMEM177, NUP205, CDC7, FANCI, DHFR, SNRNP25, RRS1, SDHAF3, SNRPD2, CDT1, HSD17B11, SNRPF, NHP2, HMMR, RACGAP1, TUBA1B, DCTPP1, PRC1, ABCE1, SARS2,
NDC1, COQ3, NEIL3, GTF3C4, NUP160, GEMIN6, PARP2, GINS3, ELAC2, WDR12, HAT1, NCAPD3, NEK2, KIF15, DSN1, TUBGCP4, UXT, MRPS7, SESN1, PUS1, HSD17B10, CRYZ, PGAM4, COG2, BRCA1,
TCOF1, PMPCA, GEMIN2, ANAPC1, RFC4, ITGAE, BRIX1, CHAF1A, DTYMK, LSM6, MKI67, NLRP2B, URB2, TP53RK, FBL, LSM3, CD58, AMDHD2, MRPL46, SINHCAF, SIGMAR1, TMPO, FAT2, LGALS3BP, RBMX,
CENPU, CBX3, MYCBP, MRPL3, KIF23, SRSF3, DSCC1, MRPL39, GEMIN4, TSPAN3, MLST8, PRPF31, TP53, RPIA, CLN6, NOP56, MRPS34, AUNIP, PEX3, FBXO5, DHRS11, NME1, ADI1, IFRD2, FKBP5,
SNRPG, PYGL, PYCR3, OXCT1, DEPDC1, LSM5, TOMM6, SLC5A6, IDH3B, LRRC40, PSME3, TOMM22, RMI1, POLR2L, PYDC1, CHAF1B, FJX1, OXA1L, CENPE, NSMCE4A, GMNN, POLA1, GART, MRPL42, POLR1G,
PHB2, RBL1, CA9, OAT, DUT, MED28, TMX1, RRM2, TFB2M, CLUH, DDX39A, NOL8, TDP1, POLR2F, TTI1, KDM1A, DNM1, PRMT1, ITGB3BP, RNPS1, CYREN, MAPKAPK3, PRMT3, CDKN3, NASP,
PUS7, PIMREG, SPPL2A, TIMM10, CHMP6, TIMM13, EIF3K, RBM14-RBM4, EBNA1BP2, NLE1, CS, DERA, GCFC2, DBF4, NME4, COX16, SNRPD3, PPIH, ADISSP, NELFCD, CAPN15, USP19, POLE3, LAS1L, ATP5PO,
LSM4, HNRNPR, PALB2, GRSF1, CLNS1A, LSM2, FOXRED2, PUF60, HACD3, NUP62, TFDP1, MED24, CDCA4, HNRNPF, PAICS, ADSL, MRPL17, CHRNA5, UMPS, PRPF19, ATP5PF, SMC4, LRIG1, ADRB2, POLR1A,
UBXN8, PWP2, SNRPA1, ABCC4, STOML2, MYO19, TIMM23, EIF4E, FASTKD5, HSPA8, MRPL4, CHEK1, HNRNPA2B1, PNPO, MCAT, ZBTB24, EXOSC9, TIMM8A, BLCAP, CPNE3, ZMYM1, YEATS4, MCRS1, WDR18, GAR1,
GFUS, ABT1, XRCC5, EXOSC2, SRSF7, SNU13, FUS, NDUFA7, GALP, BORA, DFFB, ATP5MC3, NIPSNAP2, C2CD5, HSPE1, KIF18A, SYPL1, RFC5, GTSE1, APEH, TMX2, RPP40, HIRIP3, DDX11, SHCBP1,
SLC25A12, SSRP1, DARS2, SNRPB, CEP55, CDC25A, CENPX, CENPF, TRIM14, ATAD2, UBAC1, CKAP2, CSE1L, BANF1, PTTG1, HAUS7, PXMP4, KIF22, DNAAF5, TCTA, NUP107, ALG6, CENPN, SNRNP40, ATP5PB,
RABL6, MRPS27, TEX10, RRP9, ATP5MC1, FAM216A, FIRRM, MTHFD1, ANAPC15, BTBD1, PRKDC, QRSL1, POLK, UNG, RTL10, PSMB8, TSPAN6, HERC6, ZDHHC6, PAGR1, MRPL34, MTERF3, SLC25A5, LARS2, MYBBP1A,
NDUFB6, RAN, TATDN2, ECHDC1, HMGN2, TTC27, DUS1L, ATP5F1D, DEK, TRIM28, JPT2, RRP1B, POLD2, ZNF813, GPS1, CSTF1, SDHD, NDC80, PA2G4, LETM1, FCER1A, THUMPD2, STIL, NOC2L, CKS2,
MRPS17, LBR, SLC44A4, NOL11, COASY, ORC6, MTCH2, MGA, CCT8, HMGB1, SIVA1, SRRM1, RPP30, TIPIN, VBP1, DEAF1, PRR3, VARS1, TMEM33, TRIM32, CDK2, SKIC8, BARD1, DCLRE1B, MEN1,
HNRNPD, NDUFA8, EMC8, ZNF207, NSDHL, TUBA1C, MCMBP, NARS2, DKC1, PLK4, CHEK2, TK1, BLM, GPD1L, HEATR3, HNRNPM, TRMT2A, PCLAF, EXOSC5, NCAPG, TTF1, ALG8, NUP54, PARPBP, CHERP,
UQCRFS1, NPM3, U2SURP, DNAAF2, PAXIP1, MAK16, SOAT2, PCNT, FASN, SNX10, SUPT16H, OSGEPL1, TOE1, ENG, LOC128966622, XRCC6, KIFC1, NUP37, CAB39, RPP25, PRR15L, CCT5, INCENP, LRP3, LDHB,
WDR74, ARHGAP11A, TMCO1, TRMT5, LAGE3, SLC1A3, AIFM1, TENM4, GTPBP3, NCLN, SF3B3, DNPH1, TOMM40, SPAG5, DLAT, CCNG1, DHCR7, TSFM, PSME2, ESRP2, TFAM, CCDC51, POP5, TWNK, UBE2G2,
WBP11, SSBP1, NUP210, RAD54L, FASTKD2, METTL8, TFDP2, SRMS, CCT7, CUTC, MDC1, SCARB1, AGO1, NETO2, SERBP1, DNAJC5, TBC1D10C, CAPRIN1, ZNF692, COX7B, PUM3, ANPEP, INTS12, CNBP, MAT2B,
QTRT1, NOAZFP, SMIM8, SMYD5, MRPS11, TRA2B, LANCL2, IPO9, PES1, CTPS1, FASTKD4, NPM1, LSM7, RITA1, URM1, DDX28, SUCLG2, RNASEH2A, TUBA1A, SLC19A1, KNTC1, ASCC3, ARHGDIB, PFKM, EVL,
APEX1, EIF3M, HMGCR, TTLL12, STAP2, ATRIP, PSMB10, TYMS, SNX5, MPHOSPH10, ZNF273, NAGPA, G6PC3, TRIP6, WDR43, TEDC2, MRPL49, CDC25C, DCAF16, SRRD, CSTF2, ADH5, UTP20, ASB13, NIF3L1,
NOC3L, ZWILCH, MDH1, HPRT1, ANP32E, NDUFA9, EXOSC4, TM2D3, PAK1IP1, ELOVL6, TRIT1, MGST2, MORC3, PSME1, NAE1, XPO1, COQ2, GYG1, BUB1B, DHX8, LSM12, PDHB, DCAF15, PSMA2, DDX46,
CENPI, GNG4, QPRT, MRS2, TMEM14A, HSPBP1, VANGL1, ECT2, DNA2, TUBGCP5, PPP1R8, MDN1, GLB1L2, RAD51, RNF31, SLBP, ZNF274, CAAP1, TFCP2L1, ZFYVE21, IGSF6, PRCC, NUP42, STK25, NCKIPSD,
UQCRC2, NPR2, BOP1, ITPA, NR1H2, NOP14, FAAP100, SLC29A2, TUFM, MEIS1, CPVL, ICOS, SLC43A3, CENPC, HSPA14, HNRNPAB, WDR73, SMNDC1, NIP7, FAF1, RPL29, FASTKD1, ARHGAP15, CBR3, MRPL11,
SF3A1, FANCA, LOC112694756, HOXB2, FARSA, DONSON, COA1, MRPL35, GGA3, PDCD2, SELENOW, HARS1, CENPS-CORT, CDC42EP4, RPL26L1, NXT1, GPHN, DPYD, GRPEL1, NDUFB3, AIMP1, MSH6, RAB33B, NELFB, PGRMC1,
IMPDH2, PTGS1, SETMAR, BLMH, HTD2, IFITM3, TSNAX, SNUPN, S100A2, ECD, ZNF551, CCT6A, ELP5, CLPB, LCP2, WT1, MRM2, DENND2D, PTCD3, ACLY, TCERG1, MRPS22, SOCS5, IFI44, RPS2,
MRPL23, DHX30, CTSC, SORD, IFIT1, FBXW2, ABHD11, ADNP, EEF1E1, SETD6, ENTR1, AFG3L2, NAA15, MTPAP, CDC23, B2M, THAP4, PPRC1, RFX5, RNF138, EEF2KMT, TCF21, GTF2H4, NUP43, DBR1,
ACACA, CKLF-CMTM1, HMGN4, POLM, NUDT1, CDC123, TRMT61B, BCKDK, MPHOSPH9, PPIP5K1, ACYP1, NAA10, FGFBP1, ATP5MF, CCT2, PRR5, HDHD5, GLRX5, NMI, PDK4, THEM6, RPUSD2, GADD45GIP1, RYK, SLC27A5,
SZRD1, PCIF1, ANP32A, CCT4, CTSS, GCSH, TMSB10, RPL23, RAD54B, DENND1C, TUBG1, EIF2B1, DNAJC11, DNM1L, RNF167, ZSCAN5A, UBE2D1, SRI, POLR1E, LARP7, RTCB, FRAT2, NINJ2, AP1B1, KANSL1,
PRPF38B, METTL17, GATB, TM7SF3, CCNE2, FERRY3, RPS24, MSMB, IRAK1, UTP3, ABHD14A, LYSET, LRRC47, PRMT5, USP39, GET3, GNPDA1, ATP5ME, SMPD4, HSPB1, IMMT, SMARCE1, UBE2M, UBAP2L, GIMAP6,
TELO2, ZNF43, THOP1, ATAD5, MRPS16, EIPR1, P2RY2, KBTBD4, SMARCD2, MAP3K14, ALDH18A1, RPL27A, FBXO17, YARS2, AHSA1, POLG2, ISOC2, TMEM161A, RPL27, CDKN2C, WEE1, ZNF83, FERMT1, CKMT1A, PPT1,
AK8, NCBP2, CCND3, METTL16, CROT, RHOT2, FRG1, GDE1, CSAG2, IDH3G, ATP5F1A, TUBB, SMC3, NUDT21, FN3KRP, CLCN2, DEXI, AP5M1, USP1, LAMTOR3, TRMU, ACTL6A, SMARCD3, BEX4, CLPX,
RWDD2B, MRPL15, ILF3, BICD2, RPS15, EHMT2, CLASRP, PER3, RFWD3, CAVIN2, PIK3R4, COX15, TGFB3, SLC9B2, ATP5F1C, NFX1, TMEM186, PSMB3, AKT1, MRPS35, DENND2B, CDC25B, CXCL10, CCNH, POLR2I,
UBA2, ERI3, TMEM38B, TRAIP, MRPL58, CTNNBL1, SLC35F2, HYAL2, RANGAP1, YJU2, TMT1A, DHX35, OXLD1, ASF1A, RPS6KA4, MEPCE, SLC25A11, POLR1B, UTP25, ERH, KLHDC8A, RBM12, BAG3, TMEM9B, EIF3D,
AK2, UPF1, ZNF195, BOLA1, CASP8AP2, PPIE, QARS1, PRR7, JAG2, METTL2A, NUDT6, BAZ1A, COA7, RPL12, TOR3A, HBE1, NDUFAB1, TOMM20, H2AX, AARSD1, AGK, HOXA7, MTAP, PKIA, B4GAT1
